Organism: Rattus norvegicus
Source: Enrichr library DrugMatrix
Set type: genes differentially expressed in rat or human cells and tissues after a compound
Resource: https://ntp.niehs.nih.gov/drugmatrix/

Up-regulated or higher (275):
Aacs, Aadat, Abca8a, Abcb6, Abcc6, Abhd14b, Acaa1b, Acaa2, Acadl, Acadm, Acadvl, Acly, Acox1, Acsl3, Acsl4, Acsm2, Acss2, Acta2, Adamtsl4, Adhfe1, Adi1, Adora3, Agl, Akap4, Alb,
Apcs, Apoe, As3mt, Tat, Atp5f1d, Atp6ap2, Atp6v0e2, Atp6v1c1, Baat, C13h1orf115, C17h6orf62-ps1, Carhsp1, Ccdc28a, Ccdc47, Ccl6, Cd1d1, Cdc42, Cdc50a, Cdc5l, Cdh1, Cdh17, Cept1, Ces1c, Chpt1, Cisd1,
Clic2, Clu, Coa5, Comt, Cox10, Cox19, Cp, Cpn1, Cpne3, Cpt1a, Csde1, Cth, Cxcl12, Cyp2c6, Cyp2e1, Cyp3a18, Cyp51, Cyp7a1, Dars1, Dctpp1, Ddx6, Decr1, Degs1, Depp1, Dram2,
Ebp, Eci3, Ehhadh, Ei24, Eif5, Ephx2, Fabp1, Fabp7, Fads1, Fads2, Fdft1, Fmo1, Fndc3a, G0s2, Gc, Gda, Glul, Glyatl2, Gnb1, Golga7, Grn, Grpel1, Gsap, Gsta2, Gsta3,
Gstt1, Gstt3, Hacd2, Hacl1, Hadh, Hmgcr, Hmgcs1, Hmgn1, Hprt1, Hrg, Hsd17b12, HSD3B, Hspa5, Hspa8, Icam1, Idi1, Immt, Ing4, Inmt, Inpp5b, Isca2, Itih3, Itih4, Pnp, Kmt5c,
Kynu, Lamp1, Lman1, Lman2l, LOC120101643, LOC120102456, LOC685548, Lrp1, Lrpprc, Lss, Ltn1, Maob, Marchf6, Marf1, Mat1a, Mgst1, Mpdu1, Mrpl10, Mrpl16, Mrps12, Mrps5, Msmo1, Mst1, Mtmr4, Mvd,
Mvk, Ncln, Ndufa3, Ndufb11, Ndufs7, Nfib, Nptxr, Nr1h4, Nsdhl, Oplah, Osbpl9, Pabir1, Papss2, Pck1, Pdia4, Pdlim5, Pecr, Pfkfb1, Pgrmc1, Pi4ka, Pigr, Pip4p1, Plcg1, Plg, Plk2,
Plpp2, Pls3, Pmvk, Pnpla2, Pnrc1, Pon1, Popdc2, Ppp1ca, Ppp1r3c, Ppp2r1b, Ppp3ca, Prdx1, Prkd3, Prkra, Proc, Prodh2, Psma1, Psma4, Psma6, Psmb10, Psmb2, Psmb7, Psmb9, Psmd11, Psmd2,
Psmd4, Psme4, Ptprj, Pttg1ip, Pxmp2, Rdh16, Retsat, Rfx7, RGD1564906, RGD1565157, Rhog, Rnase4, Rnd2, Rnf19a, Rnf5, Rnh1, Rnpep, Rpl29, Rpl6, Rraga, Sc5d, Sccpdh, Scp2, Sec11a, Secisbp2l,
Selenbp1, Selenop, Serf2, Sigmar1, Slc17a5, Slc22a18, Slc27a2, Slc40a1, Slc6a13, Slc7a9, Smpd1, Snw1, Snx3, Sod1, Sorbs2, Spp2, Sqle, Srd5a1, Stat2, Stat3, Stmn1, Stmp1, Sub1, Sult1a1, Sult1e1,
Sult2a1, Dst, Thada, Tmbim6, Tmem176a, Tmem205, Tmem254, Tmem97, Tmpo, Tmt1a, Tpt1, Tspan12, Txn1, Ugdh, UGT1A6, Upb1, Uqcrc2, Usp5, Vnn1, Vps29, Vps51, Wbp2, Yipf1, Zc3h7a, Zfp36l1

Down-regulated or lower (325):
A2m, Abat, Abcc2, Acy1, Adh1c, Afg3l2, Ahcy, Akr1a1, Akr1d1, Akr7a3, Alad, Alas2, Aldh3a2, Aldh6a1, Amfr, Anapc11, Aox1, Apoa1, Apoa2, Apoa5, Apoc1, Arf5, Arhgap8, Arl1, Arl6ip5,
Asic3, Atp5f1a, Atp5mc1, Atp5mc3, Atp5mf, Atp5po, Atp6v0b, Atp6v1f, Avpr1a, Azgp1, Bckdhb, Bkgd, Bola1, Bri3, Bsg, Bud31, C1qbp, C3, C4bpa, C4bpb, C9, Ca3, Calm2, Cars1, Cavin3,
Ccdc126, Cd74, Cd8b, Cdv3l1, Cela1, Ces1e, Cfi, Chac1, Chchd3, Churc1, Cideb, Clec4f, Clns1a, Copa, Copb2, Cope, Cops6, Cox7b, Cpb2, Creg1, Crem, Csad, Csrp1, Ctla2a, Cxcl9,
Cycs, Cyp2a2, Cyp2c11, Cyp2c22, Cyp3a23-3a1, Dapk1, Dcxr, Ddc, Ddx1, Dgat2, Dhtkd1, Dio1, Dnaja2, Dnase1l3, Uox, Dpys, Dynll2, Echdc2, Echs1, Eef1b2, Eef2, Eif2s1, Eif2s2, Eif3g, Eif4a1,
Eif4g2, Emc3, Enpep, Ephx1, Erlin1, Erp29, Etf1, Ethe1, Faap24, Fahd2a, Fbxo9, Fbxw5, Fetub, Fgb, Ftcd, Fth1, G6pc1, Gadd45a, Gamt, Gars1, Gbe1, Gclc, Gjb1, Gls2, Gnmt,
Gnpnat1, Gpat4, Grhpr, Gspt1, Gstm1, Haao, Hao2, Hhex, Hnrnpk, Hnrnpm, Hp, Hsd17b2, Hspe1, Ibsp, Ier2, Ifit2, Insig2, Insyn1, Irf2bpl, Itpa, Kat2b, Katnbl1, Kdelr1, Kdelr2, Khk,
Kmt2b, Lamp2, Ldha, Ldhal1, Lhpp, LOC302085, Macrod1, Macroh2a1, Mcee, Mdh2, Mgat2, Mgat4b, Mogs, Mpc1, Mpnd, Mpst, Mrfap1, Mrpl15, Mrpl41, Msl3, Msrb1, Mtarc1, Mtarc2, Ndufa5, Ndufb10,
Ndufb5, Ndufb8, Ndufv2, Nedd8, Nfe2l2, Nherf1, Nipsnap1, Nit1, Nit2, Nme1, Nme2, Nnt, Nqo1, Nr0b2, Nrep, Nt5e, Nupr1, Oaf, Orm1, Osgin1, P4hb, Pah, Pbld1, Pcbp1, Pdia3,
Pdia5, Pdk1, Pdlim1, Pdpk1, Pfdn5, Pgap6, Pgk1, Phb2, Pklr, Ppa1, Prelid1, Prph, Psma5, Psmc4, Psmd6, Rack1, Rad23b, Rarres2, Rbm8a, Rbp1, Rcl1, Rdh5, Rdh7, RGD1309362, RGD1561181,
RGD1565889, Rheb, Rhoa, Rida, Rnaset2, Rnf130, Rnf8, Rpl10a, Rpl12, Rpl23, Rpl32, Rpl39, Rps15, Rps17, Rps19, Rps20, Rps6, Rpsa, Rrp7a, Sdhb, Sds, Sec11c, Sec22b, Sec23b, Selenof,
Sephs2, Serp1, Serpina10, Serpina11, Serpina3c, Serpina3m, Serpina3n, Serpind1, Serping1, Sert1, Shmt2, Slc10a1, Slc22a1, Slc22a7, Slc25a10, Slc25a25, Slc25a30, Slc2a2, Slc37a4, Slc38a2, Slc38a3, Slc3a2, Slco2b1, Smad5, Smim14,
Smim7, Snrnp25, Sparc, Spcs3, Spon2, Ssr2, Ssx2ip, St3gal6, Stac3, Stard10, Stt3b, SULT1C1, Sumo3, Swi5, Tacr1, Tardbp, Tbca, Tgoln2, Timm10, Timm13, Tm9sf2, Tmed10, Tmed2, Tmed7, Tmed9,
Tmem14c, Tmem150a, Tmem41a, Tram1, Tsc22d1, Tsku, Tst, Tuba1b, Tubb4b, Txndc15, Ube2b, Ube2g2, Ugp2, Ugt2b15, Urah, Urod, Use1, Vkorc1, Vmp1, Vtn, Wbp1l, Yars1, Ybx1, Ybx3, Zfand6

Set: Troglitazone-1200 mg/kg in Corn Oil-Rat-Liver-1d
